Organism: Homo sapiens
Source: Enrichr library LINCS L1000 Chem Pert
Set type: genes differentially expressed after treatment with a drug or compound
Resource: https://clue.io/

Up-regulated or higher (52):
AAMDC, ACAA2, ADH5, ADRA2A, ADRA2B, ALOX5AP, AMELY, APBA1, ARFIP1, ARID5B, ARMH3, ARPC2, ASB4, ASGR2, ATF4, ATP6V0A1, ATP6V0E1, AURKB, BCAP29, BTBD2, BUB1, C11orf71, CCHCR1, CCNB2, CERS4,
COPZ2, CYTH1, FBXO11, FBXO24, FGFR3, GLP2R, GNL3L, HAUS5, HEMK1, HMMR, HS3ST3A1, IL16, IL21R, KDM4C, LAP3, LGI1, MAP7D1, NPRL3, NTRK2, PCM1, PDGFA, PEBP1, REEP4, RIPOR1, TBC1D1,
TRIM13, ZWINT

Down-regulated or lower (27):
ADAMTS7, ADK, AKR1B1, BCR, CALU, CARMIL1, CDK16, CLCA2, CLDN7, CPA2, CRYGB, CRYGC, CTTN, DBH, ERBB3, GNAS, GOLGA2, H2AC11, HNRNPAB, KRT31, MYO10, NPR2, NR3C1, OGDH, RFC5,
TFAP2A, XBP1

Set: CPC006 HCC515 6H-tolazamide-10.0
